METTL17
Homo sapiens, CM4AI KOLF21J CRISPRi Gene Perturbation Atlas, Harmonizome

Up-regulated genes (243):
ABCA4, ABCC9, ACKR4, ACRV1, ADGRG3, ADRA1A, AMER2, AMY1C, ANKRD55, ANXA11, ANXA8, APOF, APOH, ARC, ASB18, ATOH1, B4GALNT1, BAIAP2L1, BHLHA9, BTBD1, BTF3, C1orf232, C2CD4B, CABCOCO1, CACNG7,
CALHM1, CAMK1G, CBX8, CCDC87, CCL3L3, CCNA1, CCNB3, CD1C, CHRFAM7A, CHRM1, CIB3, CIMAP1B, CIMIP6, CLCA2, CLEC12A, CLEC7A, CLIC2, CLU, COL20A1, COPZ2, CRB1, CRYBG1, CRYBG3, CRYGA, CSDC2,
CSMD2, CTBP2, CYP2J2, DCST1, DGCR2, DLX3, DNAI2, DPRX, DUSP18, DYNLT1, EEF1E1, EGR2, EHD1, EIF3I, ELP4, EOMES, EPX, ERFL, EXOC3, EZHIP, FAM133A, FAM180B, FAM246C, FAR1, FCN3,
FMR1NB, FNIP1, FOXC1, GABRR3, GAPDHS, GARIN1A, GBP3, GDPD3, GFRAL, GNA15, GOLGA8K, GORASP2, GP1BA, GPR151, H1-6, HCRT, HNF4A, IGIP, IL23R, IL40, IL6, IRX1, ISM2, ITGAM, ITGB1BP2,
IZUMO4, KASH5, KCNJ8, KCNK3, KCNK7, KCNV1, KGD4, KIF18B, KLLN, KRABD1, KRTAP5-11, LCNL1, LDHAL6B, LDHC, LEPROT, LHX2, LHX3, LRG1, LUM, MAGEB17, MAPKBP1, MDH1, MEIOB, MEPE, MIOX,
MMP24, MMP3, MOBP, MYC, NELFA, NFAM1, NGB, NHLRC1, NLRP14, NOG, NPY2R, NRGN, NSUN4, NXPH3, OR10AG1, OR14A16, OR9H1, OSBPL7, P2RX7, P2RY8, PATE4, PAX7, PCCA, PCNX2, PDE8A,
PF4V1, PIGV, PIRT, PLGLB1, PLGLB2, PNMA5, POMT2, POSTN, POU3F3, PPP1R14C, PROP1, PRSS33, PVALB, PVRIG, RAB3D, RAPGEF5, RBBP9, RBSN, RGP1, RIPPLY2, RUMY3, S100Z, SAMD5, SAMTOR, SBSN,
SCAF11, SCGN, SCRT1, SDK1, SDR42E2, SERPINB4, SERTM2, SLC10A6, SLC13A5, SLC22A7, SLC23A1, SLC23A3, SLC39A12, SLC4A7, SLC6A3, SMR3B, SOWAHB, SPACA7, SPATS2L, SQOR, STARD6, STX11, SUCO, SUN3, SYN3,
TAS1R1, TAS2R13, TAS2R19, TAS2R43, TBC1D26, TCIM, TECRL, TEX13B, TEX52, TGM1, TH, TIAM1, TLR8, TMEM213, TPRX1, TREX2, TRIM60, TSSK6, TYROBP, UBQLNL, UCN, VCX, WEE2, WFS1, WNT10B,
WNT16, WNT7B, XCL1, XKR3, XPNPEP3, ZAP70, ZC2HC1B, ZC3H12D, ZEB2, ZFP92, ZIM2, ZNF233, ZNF462, ZNF534, ZNF549, ZNF652, ZNF724, ZSCAN21
